# Enprofylline

Organism: Homo sapiens
Source: Enrichr library LINCS L1000 Chem Pert Consensus Sigs
Set type: genes differentially expressed after treatment with a drug or compound
Resource: https://maayanlab.cloud/sigcom-lincs/#/Download

Up-regulated or higher (242):
ACSL5, ADH1B, ADI1, AHCY, AK4, AKAP12, ALCAM, ALDH1A3, ALDH3A1, ALDH3A2, ALPL, ANP32E, ANPEP, ANXA1, AOC1, APOC2, ARG1, ARHGAP15, ARHGEF12, ASCL1, ATOX1, ATP5MC2, BAALC, BATF3, BMP4,
CALML5, CAPN3, CCN2, CCN3, CCNB1IP1, CD200, CD34, CD48, CD69, CD74, CDKN2C, CDKN3, CEACAM1, CLDN8, CNIH1, CNN3, COCH, COG7, COL9A2, CRABP1, CRIP1, CRIP2, CST3, CSTA, CXADR,
CXCL1, CXCL2, CXCL3, CXCL8, CYP2E1, DCK, DKK1, DNAJC9, DPH2, DRC9, DSP, DUT, EAPP, EFEMP1, EFNB2, EIF1AY, EMP1, EYA2, FABP1, FABP5, FAM171A1, FAM3C, FBXL12, FCGBP, FCGRT,
FKBP1B, FLG, FXYD3, FZD6, GAD1, GALC, GATM, GBE1, GCLM, GGH, GINS1, GJA1, GLUD1, GMNN, GNA15, GNAI1, GNAS, GPM6B, GRIA2, GSDMB, HEY1, HHEX, HLA-DPA1, HLA-DRA, HLA-DRB1,
HMGB2, HMGCS2, HMOX1, HOXB7, HPGD, HPRT1, HSP90AA1, HSPA2, HSPB1, HSPD1, ID1, IFI27, IFIT5, IFT25, IGFBP2, IGFBP5, IMPA1, IQGAP2, ITFG1, ITGAE, KDM5D, KIF20A, KLF2, KLF4, KRT10,
KRT2, KRT5, KRT6A, LAMP3, LAMP5, LGR5, LMO2, LRP4, LY75, LYPLA1, LYVE1, MAD2L1, MARCKSL1, MDK, MEF2C, MELK, MIA, MIF, MMRN1, MT1E, MT1F, MT1G, MT1H, MT1HL1, MT1M,
MT1X, MT2A, MUC5AC, NDRG2, NEDD9, NMI, NQO1, NRN1, NT5E, NTRK2, NUSAP1, P4HA1, PAH, PBLD, PCK1, PCLAF, PCNA, PCOLCE2, PDIA3, PENK, PGAM1, PIGB, PIR, PLOD2, PLP1,
PMP2, PNKP, POLR2L, POSTN, PPP1R13B, PRAME, PRKD3, PRR7, PTGER4, PTMA, PTN, PTPRN2, RAD23B, RARRES1, RBM3, RBP1, RELN, RGS1, RHOC, RNF128, RNF138, ROBO1, RPL26L1, RPS4Y1, RPS5,
S100A2, S100B, SATB2, SCG2, SCML1, SCN3A, SLC2A10, SLC4A4, SMC2, SNRPG, SORBS2, SPA17, SPINK5, STEAP1, STXBP6, SUCLG2, TAGLN2, TARBP1, TCEAL9, TGFA, TIMM9, TMSB15A, TOX, TP53I3, TRIB2,
TSNAX, TSPAN4, TSPAN7, TSPAN8, TSPYL5, TUBB2A, TWIST1, TXN, TYMS, TYR, TYRP1, UCHL1, WEE1, WFDC2, XPNPEP2, ZFAND1, ZIC1

Down-regulated or lower (241):
AAMDC, ACSL1, ACTA1, ACTG2, ADA, ADAMTS1, ADARB1, ADGRG6, ADRB2, AHNAK2, ALG8, AMIGO2, AR, ASPN, ASS1, ATP6V1D, ATP9A, AXL, BACH1, BCAP31, BLNK, BPGM, BTG2, CAP2, CARMIL1,
CASP10, CBS, CCR2, CCS, CD55, CD9, CDC34, CDKN1A, CDR2L, CEACAM6, CFD, CGA, CHAC1, CHIC2, CILP, CLU, CNIH4, CNPY3, COL10A1, COL4A5, COL4A6, COL6A1, COMP, COQ8A, CPA3,
CPD, CRISP3, CRISPLD2, CRTC3, CRYAB, CTBP2, CTSL, CYBB, DES, DHDDS, DLK1, DNMT3B, DUSP5, EEF1A2, EHD2, EIF3B, ELN, ENPP1, EPHA3, ESR1, EXOC3, FAM50A, FBLN1, FGD6, FILIP1L,
FOXF1, GABRE, GAL, GALNT14, GATAD2A, GBP2, GLA, GPNMB, GPRC5A, GRB14, GREM1, GRINA, GTPBP2, GZMK, HGF, HOMER3, HSPB8, IFNAR2, IL18, IL32, IL7R, IMPA2, INHBA, INPP4A, INPP5A,
KAZN, KMO, KRT18, L1TD1, LAMA3, LAMB3, LIMCH1, LITAF, LPIN1, LRIG1, MAP7, MB, MBP, MED13, MET, MFGE8, MGLL, MITF, MKRN1, MMP1, MMP10, MMP13, MMP7, MTCL1, MTRR,
MYLK, NARS2, NCF2, NCOA3, NEU1, NFKBIE, NIT1, NLRP2, NNMT, NOTCH2, NOTCH2NLA, NPC1, NUDT9, NUP85, NXF3, NXN, OLR1, PAEP, PAK1, PAPSS2, PBX1, PDGFRL, PDLIM3, PDZK1IP1, PFKFB3,
PGD, PGGHG, PHACTR2, PILRB, PIM1, PIM2, PIP, PLAAT3, PLAAT4, PLAU, PLXNB2, POLG2, PPL, PSME4, PXDN, RAP1GAP2, RARRES2, RBM38, RBPMS, RETREG1, RGS16, RIN2, RNF34, RSF1, RTN2,
SDS, SEL1L3, SERPING1, SFRP1, SFRP4, SHB, SIRT3, SLC16A6, SLC1A4, SLC24A3, SLC30A1, SLC31A2, SLC38A1, SLC39A6, SLC7A5, SLPI, SMC1A, SMG7, SNX7, SOCS3, SORL1, SPON1, SQSTM1, SRD5A1, ST6GAL1,
ST6GALNAC5, STK38, STUB1, TBL1X, TEAD4, TENT4A, TENT5C, TFAP2C, TFEC, TFF1, TGM2, TIMP2, TLR2, TLR4, TMCC2, TMPRSS3, TNFRSF10B, TNNT1, TNS1, TOX3, TPM2, TRIB3, TUFT1, TXNIP, UBA1,
UBE2H, UPP1, USP47, USP7, VCAN, VNN1, WASHC5, WIPI2, WNK1, WWC3, XPO7, ZBED2, ZBTB18, ZNF185, ZNF586, ZYX
